# AC-51-PY70_0.01uM

Organism: Homo sapiens
Source: Harmonizome dataset NIBR DRUG-seq U2OS MoA Box Gene Expression Profiles
Set type: drug perturbation
Association: gene-drug perturbation associations by differential expression of gene following drug perturbation
Measurement: gene expression by RNA-seq

Dose=0.01uM, FPL-55712 free base, Leukotriene Synthesis Inhibitors;Leukotriene Antagonists targeting CYSLTR1, CYSLTR2 (Novartis, 105007)

Increased expression (1):
RHOG

Link: https://pubchem.ncbi.nlm.nih.gov/compound/105007
